Idarubicin (hydrochloride)_A-172
Homo sapiens, Harmonizome dataset Tahoe Therapeutics Tahoe 100M Perturbation Atlas

Idarubicin (hydrochloride) perturbation in A-172 cell line (Tahoe Therapeutics)

Set type: drug perturbation
Association: gene-drug perturbation associations by differential expression of gene following drug perturbation
Measurement: gene expression by RNA-seq

Increased expression (100):
AKAP12 PLAT MDM2 PODXL ELL2 MYADM ABCA1 ETS1 BCL2L1 SEPTIN9 EPAS1 HSP90AB1 EGR1 GOLGA4 RND3 EZR PRKAG2 AXL HDAC9 UAP1 NCOR2 SLC7A5 RTN4 TIMP2 NR1D1
BHLHE40 GPRC5A FLNB PPP1R15A CDPF1 PGAM4 PTCHD4 NDST1 FAM107B EGFR ITGA3 PEA15 GDF15 DDB2 RPS2 ULK1 SRRM2 RPS6 FOSL2 DEPP1 TPM3 PPARD ASCC3 ANKRD30B L1CAM
GADD45B RIPK1 PFKFB3 FAT1 LRBA FOSL1 PLXNA2 SHC1 KRT81 RARA DSPP TM4SF19 NFE2L1 AKAP9 IGFN1 C1D MINK1 TBC1D2 BCAR3 FHL2 EEF2 DHX40 TNFAIP3 RRM2B SEC16A
KIF1C PLK2 MKNK2 EEF1A1 ANKRD11 ZFP36 BAZ2A PIEZO1 HNRNPDL RAB11FIP3 YWHAG WDR43 RPS27L MSN RHBDF2 SERTAD2 XPC GADD45A DLGAP4 ABCA2 CD68 EIF4H ACER3 MTCL1 PPM1D

Decreased expression (100):
SPARC, TMSB10, HSPA5, FBN1, AHNAK, IGFBP3, LOX, VIM, COL5A2, ZC3HAV1, ADAMTS6, RIGI, LDHA, COL3A1, CANX, COL1A2, HNRNPA2B1, FN1, ANXA2, IFIT3, SQSTM1, AUTS2, HLA-B, MT2A, SOD2,
S100A10, SCD, SEMA5A, FNDC3B, ABI3BP, B2M, PTMA, COL8A1, SAMD9, PRELID2, NAV1, LOXL2, KCNQ5, DST, LMNA, RSAD2, PGK1, MARCKS, UBC, RBMS3, TAGLN2, NUCKS1, ZBTB20, COL5A1, GPC6,
IFIT2, SERPINE2, SLC8A1, GLIS3, MAP4K4, P4HA2, THBS2, MX2, PARP14, MEIS2, AKT3, HNRNPU, TMSB4X, GAPDH, SDK1, FSTL1, TPT1, HLA-C, MAP4, RNF213, HNRNPH1, VCL, APP, FBXL7, MAP1B,
PRSS23, PDE4D, PKM, MYOF, DCBLD2, ITGB1, ACTN4, IFIH1, CAVIN1, IFI16, VDAC1, STAT1, NHS, HSPB1, DPYSL3, CACNA2D3, POLR2A, COL4A2, CDH13, AGAP1, TPM4, SMC4, GFPT1, GNAS, SPTBN1
